CRCGN017_MCF10A.WT.HP_24H:A08
Homo sapiens, Harmonizome dataset Carcinogenome Chemical Perturbation Carcinogenicity Signatures

acetohexamide 33.57 um perturbation at 24 h in MCF10A.WT.HP (Carcinogenome)

Set type: small molecule perturbation
Association: gene-small molecule perturbation associations by differential expression of gene following small molecule perturbation
Measurement: gene expression by L1000 assay

Increased expression (21):
- AGR2 (anterior gradient 2, protein disulphide isomerase family member)
- ADO (2-aminoethanethiol dioxygenase)
- ST3GAL5 (ST3 beta-galactoside alpha-2,3-sialyltransferase 5)
- PTGS2 (prostaglandin-endoperoxide synthase 2)
- ZW10 (zw10 kinetochore protein)
- ZNF318 (zinc finger protein 318)
- TBX2 (T-box transcription factor 2)
- MAGEB2 (MAGE family member B2)
- NRBF2 (nuclear receptor binding factor 2)
- CCL2 (C-C motif chemokine ligand 2)
- ZBTB35 (zinc finger and BTB domain containing 35)
- LPCAT1 (lysophosphatidylcholine acyltransferase 1)
- CEACAM6 (CEA cell adhesion molecule 6)
- NCK2 (NCK adaptor protein 2)
- ARHGAP19 (Rho GTPase activating protein 19)
- CCDC86 (coiled-coil domain containing 86)
- TPM3 (tropomyosin 3)
- CCP110 (centriolar coiled-coil protein 110)
- NSD1 (nuclear receptor binding SET domain protein 1)
- SMYD3 (SET and MYND domain containing 3)
- SFTPB (surfactant protein B)

Decreased expression (38):
NPDC1 MT2A REEP5 TXNDC9 CDPF1 MT1X LAP3 TLE1 PFN1 IFRD2 TRPS1 HS2ST1 MERTK VAMP5 SCAND1 CD320 WASHC4 CDK10 SH2D4A MT1G ZDHHC14 EMX2 AUP1 ABHD14A KRT14
SECTM1 STARD3 PRCP SCRG1 YPEL5 NUDT6 IRAK4 SLCO1C1 C1GALT1 CD2AP APOM UNC50 PSENEN
